Gprc5a colorectal cancer tissues Knockout GSE86895
Mus musculus, Enrichr library RNA-Seq Disease Gene and Drug Signatures from GEO

Study: GSE86895
Set type: genes differentially expressed between conditions of a GEO RNA-seq study
Resource: http://www.ncbi.nlm.nih.gov/geo/

Up-regulated or higher (499):
Bltp2, Fads2b, AC149090, Acly, Acta2, Actg1, Actn4, Adar, Adcy6, Agrn, Ahnak, Ak2, Akr1a1, Akt1, Aldh1a3, Alox12e, Ano1, Anxa1, Anxa2, Anxa8, Aplp2, App, Aqp8, Arg1, Arpc1b,
Asprv1, Atf4, Atl3, Atp1a1, Atp1b3, Atp2a2, Atp2a3, Atp6v0c, Awat1, B3gnt7, BC100530, Bgn, Bhlhe40, Bzw1, C3, C4b, Nhsl3, Calm4, Calml3, Calu, Cast, Ccnd2, Ccnl2, Cd151, Cd44,
Cd9, Cdh1, Cdhr2, Cdsn, Cep170b, Cers4, Cfb, Chmp1a, Ckmt1, Cldn4, Clic4, Cnbp, Col12a1, Col17a1, Col18a1, Col1a1, Col1a2, Col3a1, Col4a1, Col4a2, Col5a1, Col5a2, Col6a1, Col6a2, Col6a3,
Col7a1, Cpe, Mcpt1, Crip1, Cs, Csnk1a1, Csrp1, Cst6, Cstb, Ctdsp2, Ctnna1, Ctnnb1, Ctnnd1, Ctsb, Ctsd, Ctsl, Cttn, Cxcl10, Cxcl5, Cyp51, Nopchap1, Dag1, Dazap2, Dcn, Ddb1,
Ddr1, Ddx3x, Ddx5, Ddx60, Defb6, Degs1, Dhcr24, Dmkn, Dmpk, Dsc2, Dsc3, Dsg1a, Dsg2, Dsp, Dusp1, Dync1h1, Ece1, Ecm1, Eef1a1, Eef1b2, Eef2, Ehf, Ehmt2, Eif4a1, Eif4g1,
Eif4g2, Eif5, Eif5a, Elf3, Elovl1, Elovl3, Elovl4, Emp1, Emp2, Endod1, Eno1, Epha2, Eps8, Erbb3, Erbin, Ermp1, Ero1a, Ets2, Ezr, F11r, F3, Fa2h, Fabp5, Fam120a, Fam25a,
Far2, Fasn, Fat1, Fbn1, Fcgbp, Flg, Flna, Flnb, Fn1, Fosl2, Fstl1, Fxyd3, Gas6, Gja1, Glrx, Gltp, Glul, Gm10275, Atp6-ps, Gm12918, Aadacl4, GM15662, Rpl35rt, Gm28437, Mug5,
Gm94, Gm9843, Gnb1, Gnb2, Gprc5a, Gpx2, Grn, Gsn, Gsto1, H3f3a, H3f3b, Hdlbp, Hectd1, Helz2, Hif1a, Hjurp, Hmgcr, Hmgcs1, Hmgn2, Hnrnpk, Hp, Hrnr, Hsd17b12, Hsd17b7, Hsp90ab1,
Hspg2, Huwe1, Id1, Id3, Ide, Idh1, Idi1, Ifi27l2a, Ifit1, Ifit1bl1, Ifit3, Ifitm3, Igfbp3, Igfbp5, Ighv1-54, Ighv1-75, Ighv1-81, Igkv1-110, Igkv6-13, Igtp, Iigp1, Il1b, Il1rl1, Il4ra, Il6st,
Iqgap1, Irf7, Irgm1, Isg15, Itga6, Itgb1, Itgb4, Itih5, Itm2b, Itpr3, Itprid2, Junb, Jup, Kif1c, Kif5b, Klf4, Klk1, Klk10, Klk7, Krt1, Krt10, Krt13, Krt14, Krt15, Krt16,
Krt17, Krt5, Krt6a, Krt7, Krt79, Krt8, Krtdap, Lama5, Lamb3, Lamc1, Lamc2, Lamp2, Lars2, Lasp1, Lcn2, Lgals3, Lgals3bp, Lgals4, Lgals7, Lgals9, Limk2, Lmna, Loricrin, Lrp1, Lrp10,
Lss, Ltbp4, Ltf, Ly6d, Ly6e, Lypd3, Lyz1, Mapk6, Mcl1, Me1, Mgll, Mgp, Misp, Mmp10, Mmp13, Mmp14, Mmp2, Mprip, Msmo1, mt-Co1, Mt2, Muc17, Myh11, Myh14, Mylk,
Myo15b, Myo1d, Nadk, Nckap1, Ndrg1, Nedd4, Niban2, Nisch, Noct, Npm1, Ca1, Ca2, Nupr1, Oas1a, Oas1g, Oas2, Oas3, Oasl2, Oxct1, P4hb, Pabpc1, Parp14, Pbxip1, Pcyox1, Pdzk1ip1,
Perp, Pgam1, Picalm, Pkp1, Pkp3, Plcb3, Plec, Plin2, Plp2, Plxnb2, Postn, Ppbp, Ppl, Prdx6, Prrc2a, Prss32, Psapl1, Ptbp1, Ptbp3, Ptgfrn, Ptprf, Qsox1, Rack1, Rarres1, Rbm3,
Rnf213, Rnh1, RP24-560O24, Rpl10, Rpl10a, Rpl11, Rpl13, Rpl13a, Rpl18, Rpl19, Rpl27a, Rpl29, Rpl3, Rpl4, Rpl7, Rpl7a, Rpl9, Rplp0, Rps10, Rps12, Rps18, Rps19, Rps2, Rps20, Rps23,
Rps3a2, Rps3a3, Rps5, Rps6, Rps7, Rps9, Rpsa, Rptn, Rsrp1, Rtp4, S100a14, S100a16, S100a6, S100a8, S100a9, Saa3, Sbno2, Sbsn, Scd1, Scd3, Sdc1, Sdc4, Sdr16c6, Sdr42e1, Secisbp2l,
Sectm1b, Selenbp1, Sema4g, Serinc2, Serpina3j, Serpinb12, Serpinb3a, Serpinb5, Sf3b1, Sfn, Sfrp1, Sgpl1, Sgpp1, Sidt2, Slc12a2, Slc25a5, Slc26a2, Slc27a4, Slc2a1, Slc31a1, Slc38a2, Slc38a6, Slc60a1, Slc6a6, Slc6a8,
Slfn2, Slfn4, Slk, Slpi, Smtn, Socs3, Son, Sort1, Sparc, Sparcl1, Spink5, Spint2, Sprr1a, Sprr2a1, Sprr2a2, Sprr2a3, Sptbn1, Srebf1, Srebf2, Srrm2, Srsf2, Srsf5, Srsf6, St6galnac6, Stat2,
Stat3, Stfa3, Susd6, Sycn, Tacstd2, Tagln, Tagln2, Tapbp, Tchh, Teddm3, Tgfbi, Tgm1, Tgm3, Tgtp1, Thbs1, Thbs2, Timp3, Tmbim6, Tmem45a, Tmem45b, Tmprss11a, Tmprss11b, Tmprss4, Tnc, Tnfaip2,
Tnfrsf11b, Tnfrsf1a, Tns1, Tnxb, Tor1aip2, Tpm3, Tpm4, Trafd1, Trak1, Trim25, Trim29, Trp63, Tuba1c, Tubb5, Ubb, Ubr4, Ucp2, Vdr, Wdr26, Wfdc2, Xaf1, Xdh, Zbp1, Znfx1

Down-regulated or lower (499):
Atp5mj, Coxfa4l3, Aco2, Acta1, Actc1, Actg2, Actn2, Actn3, Adamdec1, Adss1, Agpat4, Agr2, Ak1, Aldoa, Ampd1, Anapc13, Ang4, Ankrd23, Anp32a, Anp32b, Anp32e, Aqp4, Arhgap45, Arl1, Arpc2,
Atp1b1, Atp2a1, Atp5f1a, Atp5f1b, Atp5f1c, Atp5f1e, Atp5mc3, Atp5me, Atp5mf, Atp5mg, Atp5mk, Atp5pb, Atp5pd, Atp5pf, Atp5po, B2m, BC002163, Bcat1, Bin1, Iglv1, C1s1, Ca3, Calm2, Calm3, Calr,
Cap1, Carnmt1, Casq1, Ccl6, Ccng1, Cd177, Cd19, Cd37, Cd52, Cd63, Cd74, Cd79a, Cd79b, Cdh17, Ceacam10, Cfh, Chd9, Ckm, Ckmt2, Clca1, Clca3b, Clca4a, Clca4b, Cldn7, Cldn8,
Clec2h, Clu, Cmas, Cmpk1, Cmya5, Cnbd2, Coro1a, Cox17, Cox4i1, Cox5a, Cox5b, Cox6b1, Cox6c, Cox7a2, Cox7b, Cox7c, Cox8b, Coxfa4, Cr2, Cst3, Ctss, Ctxn3, Cxcl13, Cybb, Cycs,
Ddit4, Defa20, Defa24, Defa3, Des, Dmbt1, Dnaja1, Dnajb11, Duoxa2, Dynll2, Edem1, Edf1, Eef1a2, Eif2s2, Eif3j2, Eif4a2, Eno1b, Eno3, Epcam, Esd, Ethe1, Fabp4, Fam3d, Fbl, Fhl1,
Fh1, Fth1, Fus, Gapdh, Gfpt1, Gimap3, Gimap4, Gimap6, Gm10053, Gm10177, Gm10182, Gm10359, Gm12671, Gm13841, Defa37, Defa33, Ccl21d, Gm28438, Gm28661, Gm29216, Gm4332, Gm5641, Rps7-ps3, Gm7536, Gm8210,
Actr3-ps, Gmds, Gne, Golph3l, Gpd1, Gsdmc4, Gstp2, H2-Aa, H2-Ab1, H2-D1, H2-DMa, H2-DMb1, H2-Eb1, H2-K1, H2-Ob, H2-Q6, H2-Q7, H2-T23, Hba-a2, Hbb-bs, Hcls1, Hebp1, Hk2, Hmgb2, Hmgn5,
Hnrnpa2b1, Hnrnpm, Hnrnpul2, Hrc, Hsd17b11, Hsp90aa1, Hsp90b1, Hspa5, Hspa8, Hspe1, Hvcn1, Ifi27l2b, Igha, Ighd, Ighg1, Ighg2b, Ighg2c, Ighg3, Ighm, Ighv1-26, Ighv1-39, Ighv1-53, Ighv1-55, Ighv1-64, Ighv1-7,
Ighv1-71, Ighv1-72, Ighv1-77, Ighv10-1, Ighv10-3, Ighv11-2, Ighv14-2, Ighv14-3, Ighv2-2, Ighv2-9-1, Ighv3-6, Ighv4-1, Ighv5-16, Ighv5-17, Ighv5-9, Ighv6-3, Ighv7-3, Ighv9-3, Igkc, Igkv15-103, Igkv16-104, Igkv1-88, Igkv1-99, Igkv10-96, Igkv12-44,
Igkv14-111, Igkv14-130, Igkv17-127, Igkv2-109, Igkv4-55, Igkv4-61, Igkv4-68, Igkv4-91, Igkv5-39, Igkv5-48, Igkv6-17, Igkv8-19, Igkv8-21, Igkv8-24, Igkv8-27, Igkv8-30, Iglc1, Iglc3, Il18, Iqgap2, Irag2, Itln1, Ivns1abp, Jchain, Klhl41,
Kpna2, Krt19, Krt20, Krt6b, Lcp1, Ldb3, Lsp1, Ly6a, Lypd8, Lyz2, Manf, Mb, Mdh2, Me3, Mef2c, Mfge8, Mgst3, Miga1, Mlf1, Mmp7, Morf4l1, Mpeg1, Mptx1, Mrpl42, Mrps21,
Ms4a1, Ms4a8a, Mss51, mt-Atp6, mt-Atp8, mt-Co2, mt-Co3, mt-Cytb, mt-Nd1, mt-Nd2, mt-Nd4, mt-Nd4l, mt-Nd5, mt-Nd6, Mt3, Mt4, Muc13, Muc2, Mybpc1, Mybpc2, Myh1, Myh2, Myh4, Myh8, Myl1,
Mylpf, Myl3, Myl6, Mylk4, Myom1, Myom2, Myot, Myoz1, Naca, Nans, Nap1l1, Ndrg2, Ndufa1, Ndufa12, Ndufa13, Ndufa3, Ndufa5, Ndufa6, Ndufa9, Ndufb10, Ndufb3, Ndufb9, Ndufc2, Ndufs1, Ndufs2,
Ndufs3, Ndufs4, Ndufs6, Ndufv2, Neb, Nme2, Nrap, Obscn, Park7, Pde4dip, Pde9a, Pdia3, Pdia4, Pdia6, Pdlim3, Pfkm, Pfn1, Pgam2, Pgd, Pgm2, Phgr1, Pigr, Plet1, Pnliprp1, Pnliprp2,
Pou2af1, Ppp1r3c, Prdx1, Prr13, Psap, Psmb7, Psmb8, Psmc3, Psme1, Ptma, Ptms, Ptp4a3, Ptprc, Pvalb, Pygm, Rac2, Reg4, Rep15, Retnlb, Rhoa, Rnaset2b, Rnf128, Rpl14-ps1, Rpl17, Rpl21,
Rpl22, Rpl22l1, Rpl23, Rpl23a, Rpl26, Rpl27-ps3, Rpl28, Rpl28-ps1, Rpl30, Rpl31, Rpl31-ps8, Rpl35, Rpl35a, Rpl36, Rpl36a-ps2, Rpl36a, Rpl36al, Rpl37, Rpl37a, Rpl37rt, Rpl38, Rpl39, Rpl3l, Rpl41, Rplp1, Rplp2,
Rps12-ps3, Rps13, Rps14, Rps15, Rps15a, Rps17, Rps21, Rps23-ps1, Rps25, Rps26, Rps26-ps1, Rps28, Rps29, Rps3a1, Rps8, Rrbp1, Rtn2, Rtn4, Ryr1, Saa1, Sbk2, Scd2, Sdha, Sdhb, Sdhc,
Sec11c, Sec61b, Selenow, Sem1, Serf2, Serp1, Serpinb1a, Serpinb6a, Sh3bgr, Slc25a4, Slc30a2, Slc5a8, Sln, Smim10l1, Smpdl3a, Smtnl2, Smyd1, Snrpd2, Sod1, Spib, Spink1, Spock2, Sppl2a, Sri, Srl,
Srp54a, Sucla2, Sult1b1, Sval1, Synpo2, Taf15, Tardbp, Tcap, Tgm2, Tm9sf2, Tmem176b, Tmem38a, Tmod4, Tmsb10, Tmsb4x, Tnnc2, Tnni2, Tnnt3, Tomm7, Tpi1, Tpm1, Tpm2, Tpm3-rs7, Tpt1-ps3, Trdn,
Trp53inp1, Trpv6, Tspan13, Tspan8, Ttn, Txn1, Txnip, Uba52, Ubd, Ubl5, Ugp2, Uqcr10, Uqcr11, Uqcrb, Uqcrh, Uqcrq, Vcp, Vdac1, Vdac2, Vdac3, Wif1, Ybx1, Ywhah
